LJP005 MDAMB231 3H-PF-477736-10
Homo sapiens, Enrichr library LINCS L1000 Chem Pert

Set type: genes differentially expressed after treatment with a drug or compound
Resource: https://clue.io/

Up-regulated or higher (51):
TSC22D3 CSGALNACT1 TNFAIP3 PEX11A FADS1 ZFP36 KIF14 BASP1 SGK1 CHIT1 MDK FTH1 CXCL8 APOE CREM TXNIP AVPI1 RGS1 CDKN1A PERP TMSB15A TYRP1 IL1R1 CHI3L1 DUSP1
BEX3 NTS CPS1 HBB KRT81 HMMR SRGN AURKA PDE4B NR4A2 SIK1 ZNF331 ROBO1 ANPEP PER1 APOC1 ATP1B3 NFKBIA SLC2A3 NFIL3 MLF1 SOD2 NR4A3 DDIT4 RGS2
RARRES1

Down-regulated or lower (50):
- CYP2B7P (cytochrome P450 family 2 subfamily B member 7, pseudogene)
- CCND1 (cyclin D1)
- SORL1 (sortilin related receptor 1)
- ALOX5AP (arachidonate 5-lipoxygenase activating protein)
- TLR4 (toll like receptor 4)
- SLC35F2 (solute carrier family 35 member F2)
- PRKCB (protein kinase C beta)
- HMGA2 (high mobility group AT-hook 2)
- SPINK2 (serine peptidase inhibitor Kazal type 2)
- GADD45B (growth arrest and DNA damage inducible beta)
- PLAC8 (placenta associated 8)
- DUSP6 (dual specificity phosphatase 6)
- PCDH7 (protocadherin 7)
- PMAIP1 (phorbol-12-myristate-13-acetate-induced protein 1)
- VAV3 (vav guanine nucleotide exchange factor 3)
- FUT4 (fucosyltransferase 4)
- CREB1 (cAMP responsive element binding protein 1)
- FZD7 (frizzled class receptor 7)
- MAFB (MAF bZIP transcription factor B)
- KRT19 (keratin 19)
- FEZ1 (fasciculation and elongation protein zeta 1)
- THBD (thrombomodulin)
- SELL (selectin L)
- MYC (MYC proto-oncogene, bHLH transcription factor)
- CRYAB (crystallin alpha B)
- GUCY1A1 (guanylate cyclase 1 soluble subunit alpha 1)
- PLAAT4 (phospholipase A and acyltransferase 4)
- CDK5R1 (cyclin dependent kinase 5 regulatory subunit 1)
- PTPN1 (protein tyrosine phosphatase non-receptor type 1)
- BMP4 (bone morphogenetic protein 4)
- RCAN2 (regulator of calcineurin 2)
- SDC4 (syndecan 4)
- AMIGO2 (adhesion molecule with Ig like domain 2)
- GADD45A (growth arrest and DNA damage inducible alpha)
- ZBTB18 (zinc finger and BTB domain containing 18)
- CXCL14 (C-X-C motif chemokine ligand 14)
- RFTN1 (raftlin, lipid raft linker 1)
- HDAC9 (histone deacetylase 9)
- PTGER4 (prostaglandin E receptor 4)
- PROM1 (prominin 1)
- DKK3 (dickkopf Wnt signaling pathway inhibitor 3)
- KCTD12 (potassium channel tetramerization domain containing 12)
- FOSL1 (FOS like 1, AP-1 transcription factor subunit)
- GIMAP6 (GTPase, IMAP family member 6)
- EREG (epiregulin)
- DKK1 (dickkopf Wnt signaling pathway inhibitor 1)
- ADRB2 (adrenoceptor beta 2)
- MGLL (monoglyceride lipase)
- TACSTD2 (tumor associated calcium signal transducer 2)
- SLC5A3 (solute carrier family 5 member 3)
